Set: ULK-101_SW480
Species: Homo sapiens
Database: Harmonizome dataset Tahoe Therapeutics Tahoe 100M Perturbation Atlas
Description: ULK-101 perturbation in SW480 cell line (Tahoe Therapeutics)
Set type: drug perturbation
Association: gene-drug perturbation associations by differential expression of gene following drug perturbation
Measurement: gene expression by RNA-seq

Increased expression (100):
- ROBO2 (roundabout guidance receptor 2)
- HSP90AA1 (heat shock protein 90 alpha family class A member 1)
- ASPH (aspartate beta-hydroxylase)
- NFAT5 (nuclear factor of activated T cells 5)
- DCBLD2 (discoidin, CUB and LCCL domain containing 2)
- INTS6 (integrator complex subunit 6)
- WWOX (WW domain containing oxidoreductase)
- TBC1D8 (TBC1 domain family member 8)
- MAML2 (mastermind like transcriptional coactivator 2)
- NAV2 (neuron navigator 2)
- NPM1 (nucleophosmin 1)
- SYT1 (synaptotagmin 1)
- LOC102724023 (glutamine amidotransferase class 1 domain containing 3B)
- DST (dystonin)
- AKAP12 (A-kinase anchoring protein 12)
- LMO7 (LIM domain 7)
- SMAD3 (SMAD family member 3)
- ENO1 (enolase 1)
- CDK6 (cyclin dependent kinase 6)
- BACE2 (beta-secretase 2)
- PDLIM5 (PDZ and LIM domain 5)
- RPS12 (ribosomal protein S12)
- DNAJC5 (DnaJ heat shock protein family (Hsp40) member C5)
- DUSP6 (dual specificity phosphatase 6)
- ITGA2 (integrin subunit alpha 2)
- HSP90AB1 (heat shock protein 90 alpha family class B member 1)
- ANO1 (anoctamin 1)
- SPATA13 (spermatogenesis associated 13)
- SLC38A2 (solute carrier family 38 member 2)
- NPAS2 (neuronal PAS domain protein 2)
- ZSWIM6 (zinc finger SWIM-type containing 6)
- YAP1 (Yes1 associated transcriptional regulator)
- SERINC5 (serine incorporator 5)
- CCND1 (cyclin D1)
- NKD1 (NKD inhibitor of Wnt signaling pathway 1)
- NCEH1 (neutral cholesterol ester hydrolase 1)
- HIVEP2 (HIVEP zinc finger 2)
- EEF1A1 (eukaryotic translation elongation factor 1 alpha 1)
- EIF4G2 (eukaryotic translation initiation factor 4 gamma 2)
- SOX9 (SRY-box transcription factor 9)
- IMMP2L (inner mitochondrial membrane peptidase subunit 2)
- RPS8 (ribosomal protein S8)
- SPTAN1 (spectrin alpha, non-erythrocytic 1)
- FRMD5 (FERM domain containing 5)
- MYO1E (myosin IE)
- EZR (ezrin)
- SMURF2 (SMAD specific E3 ubiquitin protein ligase 2)
- EGFR (epidermal growth factor receptor)
- GSPT1 (G1 to S phase transition 1)
- TEAD1 (TEA domain transcription factor 1)
- IGF2BP2 (insulin like growth factor 2 mRNA binding protein 2)
- CTNNA1 (catenin alpha 1)
- IPO7 (importin 7)
- YWHAE (tyrosine 3-monooxygenase/tryptophan 5-monooxygenase activation protein epsilon)
- EHBP1 (EH domain binding protein 1)
- MT2A (metallothionein 2A)
- EFNB2 (ephrin B2)
- RCOR1 (REST corepressor 1)
- TNS3 (tensin 3)
- DARS1 (aspartyl-tRNA synthetase 1)
- HNRNPA1 (heterogeneous nuclear ribonucleoprotein A1)
- TSC22D1 (TSC22 domain family member 1)
- MCC (MCC regulator of Wnt signaling pathway)
- NTSR1 (neurotensin receptor 1)
- EPHA4 (EPH receptor A4)
- EMP1 (epithelial membrane protein 1)
- EIF4G1 (eukaryotic translation initiation factor 4 gamma 1)
- WNK1 (WNK lysine deficient protein kinase 1)
- KAT6B (lysine acetyltransferase 6B)
- ZBTB38 (zinc finger and BTB domain containing 38)
- SAMD4A (sterile alpha motif domain containing 4A)
- PHLDA1 (pleckstrin homology like domain family A member 1)
- KCNH8 (potassium voltage-gated channel subfamily H member 8)
- VCL (vinculin)
- KLF5 (KLF transcription factor 5)
- ROCK2 (Rho associated coiled-coil containing protein kinase 2)
- ARHGEF3 (Rho guanine nucleotide exchange factor 3)
- CALM1 (calmodulin 1)
- ARIH1 (ariadne RBR E3 ubiquitin protein ligase 1)
- ITPRID2 (ITPR interacting domain containing 2)
- NAB1 (NGFI-A binding protein 1)
- SLC12A2 (solute carrier family 12 member 2)
- ASAP1 (ArfGAP with SH3 domain, ankyrin repeat and PH domain 1)
- SET (SET nuclear proto-oncogene)
- HOMER1 (homer scaffold protein 1)
- SERBP1 (SERPINE1 mRNA binding protein 1)
- VIM (vimentin)
- LIMS1 (LIM zinc finger domain containing 1)
- AHNAK (AHNAK nucleoprotein)
- TMEM163 (transmembrane protein 163)
- CTSB (cathepsin B)
- SKAP1 (src kinase associated phosphoprotein 1)
- SLC1A5 (solute carrier family 1 member 5)
- ATXN7L1 (ataxin 7 like 1)
- ARSG (arylsulfatase G)
- RFX3 (regulatory factor X3)
- HSPH1 (heat shock protein family H (Hsp110) member 1)
- EXOC4 (exocyst complex component 4)
- RPS17 (ribosomal protein S17)
- RPS18 (ribosomal protein S18)

Decreased expression (100):
- GAPDH (glyceraldehyde-3-phosphate dehydrogenase)
- TPT1 (tumor protein, translationally-controlled 1)
- PTMA (prothymosin alpha)
- RPL35A (ribosomal protein L35a)
- GOLGA4 (golgin A4)
- POLR2A (RNA polymerase II subunit A)
- RPS6 (ribosomal protein S6)
- GARS1 (glycyl-tRNA synthetase 1)
- TMSB10 (thymosin beta 10)
- LUC7L3 (LUC7 like 3 pre-mRNA splicing factor)
- H1-0 (H1.0 linker histone)
- RBM39 (RNA binding motif protein 39)
- OXR1 (oxidation resistance 1)
- ANLN (anillin, actin binding protein)
- THOC2 (THO complex subunit 2)
- NUCKS1 (nuclear casein kinase and cyclin dependent kinase substrate 1)
- KRT18 (keratin 18)
- RPS24 (ribosomal protein S24)
- KDM3A (lysine demethylase 3A)
- OGA (O-GlcNAcase)
- DLG1 (discs large MAGUK scaffold protein 1)
- KMT2E (lysine methyltransferase 2E (inactive))
- SERPINE1 (serpin family E member 1)
- MKI67 (marker of proliferation Ki-67)
- DIAPH3 (diaphanous related formin 3)
- FTL (ferritin light chain)
- ZNF292 (zinc finger protein 292)
- EIF1 (eukaryotic translation initiation factor 1)
- BRWD3 (bromodomain and WD repeat domain containing 3)
- NKTR (natural killer cell triggering receptor)
- BIRC6 (baculoviral IAP repeat containing 6)
- SETD5 (SET domain containing 5)
- RPL11 (ribosomal protein L11)
- SMC4 (structural maintenance of chromosomes 4)
- KPNB1 (karyopherin subunit beta 1)
- ESYT2 (extended synaptotagmin 2)
- RAB6A (RAB6A, member RAS oncogene family)
- HSPA5 (heat shock protein family A (Hsp70) member 5)
- MORF4L2 (mortality factor 4 like 2)
- SRPK2 (SRSF protein kinase 2)
- RPLP2 (ribosomal protein lateral stalk subunit P2)
- TPI1 (triosephosphate isomerase 1)
- DEK (DEK proto-oncogene)
- PPFIBP1 (PPFIB scaffold protein 1)
- PAN3 (poly(A) specific ribonuclease subunit PAN3)
- MARCHF6 (membrane associated ring-CH-type finger 6)
- ARID4B (AT-rich interaction domain 4B)
- RBM25 (RNA binding motif protein 25)
- RPL13A (ribosomal protein L13a)
- RPS21 (ribosomal protein S21)
- COG5 (component of oligomeric golgi complex 5)
- P4HA1 (prolyl 4-hydroxylase subunit alpha 1)
- TMEM41B (transmembrane protein 41B)
- MIS18BP1 (MIS18 binding protein 1)
- NF1 (neurofibromin 1)
- PRRC2C (proline rich coiled-coil 2C)
- TOP2A (DNA topoisomerase II alpha)
- ACTG1 (actin gamma 1)
- KRT8 (keratin 8)
- EIF4A1 (eukaryotic translation initiation factor 4A1)
- SLC25A5 (solute carrier family 25 member 5)
- SCD (stearoyl-CoA desaturase)
- GNAS (GNAS complex locus)
- RPL37A (ribosomal protein L37a)
- SREK1 (splicing regulatory glutamic acid and lysine rich protein 1)
- AP3B1 (adaptor related protein complex 3 subunit beta 1)
- PIK3C2A (phosphatidylinositol-4-phosphate 3-kinase catalytic subunit type 2 alpha)
- CDK8 (cyclin dependent kinase 8)
- GCC2 (GRIP and coiled-coil domain containing 2)
- TXNIP (thioredoxin interacting protein)
- RPL34 (ribosomal protein L34)
- CD46 (CD46 molecule)
- CENPF (centromere protein F)
- KMT2C (lysine methyltransferase 2C)
- IARS1 (isoleucyl-tRNA synthetase 1)
- RPL38 (ribosomal protein L38)
- RPL9 (ribosomal protein L9)
- CEP95 (centrosomal protein 95)
- EIF2S2 (eukaryotic translation initiation factor 2 subunit beta)
- RPS25 (ribosomal protein S25)
- ROBO1 (roundabout guidance receptor 1)
- MYL12B (myosin light chain 12B)
- HSP90B1 (heat shock protein 90 beta family member 1)
- ASNS (asparagine synthetase (glutamine-hydrolyzing))
- RAB1A (RAB1A, member RAS oncogene family)
- MYO1D (myosin ID)
- NUDT4 (nudix hydrolase 4)
- SBF2 (SET binding factor 2)
- ZMYM2 (zinc finger MYM-type containing 2)
- RPL36A (ribosomal protein L36a)
- SLC25A36 (solute carrier family 25 member 36)
- ARL6IP1 (ARL6 interacting reticulophagy regulator 1)
- UBA6 (ubiquitin like modifier activating enzyme 6)
- PDE8A (phosphodiesterase 8A)
- TRA2B (transformer 2 beta homolog)
- MAP3K2 (mitogen-activated protein kinase kinase kinase 2)
- HMGB1 (high mobility group box 1)
- RPL8 (ribosomal protein L8)
- PABPC1 (poly(A) binding protein cytoplasmic 1)
- RBMX (RNA binding motif protein X-linked)
